# CPC020 HT29 6H-intropin-10.0

Organism: Homo sapiens
Source: Enrichr library LINCS L1000 Chem Pert
Set type: genes differentially expressed after treatment with a drug or compound
Resource: https://clue.io/

Up-regulated or higher (17):
- ABCC6 (ATP binding cassette subfamily C member 6)
- ADCY2 (adenylate cyclase 2)
- AMZ2 (archaelysin family metallopeptidase 2)
- APEH (acylaminoacyl-peptide hydrolase)
- ARHGAP35 (Rho GTPase activating protein 35)
- ATXN7L1 (ataxin 7 like 1)
- CALM1 (calmodulin 1)
- CASP10 (caspase 10)
- CENPM (centromere protein M)
- CYP1A1 (cytochrome P450 family 1 subfamily A member 1)
- DHRS2 (dehydrogenase/reductase 2)
- FN1 (fibronectin 1)
- GOSR1 (golgi SNAP receptor complex member 1)
- HCG4B (HLA complex group 4B)
- PTK2B (protein tyrosine kinase 2 beta)
- UBE2J1 (ubiquitin conjugating enzyme E2 J1)
- ZSCAN2 (zinc finger and SCAN domain containing 2)

Down-regulated or lower (42):
- XK (X-linked Kx blood group antigen, Kell and VPS13A binding protein)
- PATJ (PATJ crumbs cell polarity complex component)
- ECEL1 (endothelin converting enzyme like 1)
- CAD (carbamoyl-phosphate synthetase 2, aspartate transcarbamylase, and dihydroorotase)
- PHKA1 (phosphorylase kinase regulatory subunit alpha 1)
- RETSAT (retinol saturase)
- OAT (ornithine aminotransferase)
- KIF22 (kinesin family member 22)
- MSX1 (msh homeobox 1)
- DTX2 (deltex E3 ubiquitin ligase 2)
- HNRNPA3 (heterogeneous nuclear ribonucleoprotein A3)
- ITGB4 (integrin subunit beta 4)
- IMPG2 (interphotoreceptor matrix proteoglycan 2)
- NCR3 (natural cytotoxicity triggering receptor 3)
- NAV2 (neuron navigator 2)
- ALOX5AP (arachidonate 5-lipoxygenase activating protein)
- RPA1 (replication protein A1)
- KCNMA1 (potassium calcium-activated channel subfamily M alpha 1)
- TNFRSF11B (TNF receptor superfamily member 11b)
- NPM1 (nucleophosmin 1)
- MAP2K2 (mitogen-activated protein kinase kinase 2)
- ASAP2 (ArfGAP with SH3 domain, ankyrin repeat and PH domain 2)
- GABPB1 (GA binding protein transcription factor subunit beta 1)
- TCTN3 (tectonic family member 3)
- SYNRG (synergin gamma)
- SEC63 (SEC63 protein translocation regulator)
- REEP4 (receptor accessory protein 4)
- BICD2 (BICD cargo adaptor 2)
- INPP5B (inositol polyphosphate-5-phosphatase B)
- BCKDHB (branched chain keto acid dehydrogenase E1 subunit beta)
- MTMR7 (myotubularin related protein 7)
- RREB1 (ras responsive element binding protein 1)
- OGFRL1 (opioid growth factor receptor like 1)
- KCNK5 (potassium two pore domain channel subfamily K member 5)
- ULK2 (unc-51 like autophagy activating kinase 2)
- NPEPL1 (aminopeptidase like 1)
- MPZL1 (myelin protein zero like 1)
- NBR1 (NBR1 autophagy cargo receptor)
- MEIS3P1 (Meis homeobox 3 pseudogene 1)
- KAZALD1 (Kazal type serine peptidase inhibitor domain 1)
- ID4 (inhibitor of DNA binding 4)
- CDK10 (cyclin dependent kinase 10)
